# NNMT

Organism: Homo sapiens
Source: Harmonizome dataset CM4AI KOLF21J CRISPRi Gene Perturbation Atlas
Set type: gene perturbation
Association: gene-gene perturbation associations by differential expression of gene A following perturbation of gene B
Measurement: gene expression by RNA-seq

nicotinamide N-methyltransferase. N-methylation is one method by which drug and other xenobiotic compounds are metabolized by the liver. This gene encodes the protein responsible for this enzymatic activity which uses S-adenosyl methionine as the methyl donor. [provided by RefSeq, Jul 2008] (NCBI Entrez Gene Database, 4837)

Increased expression (217):
SLC6A1, ARHGAP36, SLC16A8, APOA2, RSPO3, SCNN1G, TCAF2, SPRR1B, ABCG5, GUCY2F, MTTP, AADACL4, WT1, SCGN, AP5S1, CYP2E1, FGL1, NDST4, PCDHB8, MILR1, RUNDC3A, OR2AG1, MS4A15, KCNE4, LGALS9,
CRYAA, CHRNB3, FAM9C, ZC2HC1B, NEUROD4, AOC1, RAB7B, C17orf78, CSAG2, CRYGA, HBD, PRSS36, ATP8B4, KIF2B, TCP11, DLL4, NPIPA8, MISP, BRICD5, MUC22, TCN1, PDE6A, LOC124900192, YIPF7, MYH6,
KRT86, IQCF3, WNT16, IMPG2, MAGIX, CSAG1, SDR16C5, FYB1, CPHXL2, RTL9, OR1R1, NOTCH2NLB, MYMK, CPHXL, CCDC197, TENT5D, ATP5MGL, GARIN1A, CALHM5, CCDC42, ROPN1, CCR6, LGALS7B, PRB4, REG4,
SLC22A14, AKAP3, GJA3, LY86, SRMS, KCNG4, NHLRC4, TLR5, CFAP52, OR10AG1, TIMD4, PGLYRP1, GLIPR1L2, EXOC3L1, EXOC3L4, PRR18, CFAP45, ALB, SVOP, KLHL41, KLF2, PDCD1LG2, C2orf66, NOX3, CTAGE9,
PKHD1L1, CRYBB3, HHATL, MAB21L3, AQP8, C11orf97, BTNL8, CLEC1A, SLC25A31, EFCAB9, GP2, ERICH6B, CALHM1, FSHR, PRR35, SLC4A1, DCDC2B, EPHA5, GLRB, HRCT1, PPP1R14C, ITGAM, IL1A, MUC13, EVPLL,
AGXT2, SNX31, HLA-DQA1, NT5DC4, TRIM50, TP53AIP1, MMP12, ACKR2, GH1, GH2, GRAPL, SLC51B, CFAP221, GOLGA8J, GALNTL5, PTPN7, CYP3A43, OR10G3, PF4V1, SSX3, TTC24, CXorf58, KRT15, MEPE, CRHBP,
TMEM150B, LRRN4, SMYD1, MYADML2, RORC, GPR50, BARHL2, PRND, VAX1, FGR, CFAP44, ANLN, PSMB2, NALCN, CD38, SMIM10, EVPL, BTG1, PTPRM, SLC16A11, DAP, ATG16L2, RPL32, PSMB5, STMN2,
CXCL5, ASL, FOXI3, LHCGR, GPR157, YJEFN3, CASP3, GOLGA4, GPX2, CCDC196, KCNK6, TTC12, ARL6IP4, STK11, AKAP11, NSMAF, PTK2B, NDUFB3, CYP4X1, SMPD1, TPTE2, GNG8, JPT2, MRPS26, TK1,
PDAP1, ZNF212, CAMKK1, SAT2, PUSL1, TK2, MCL1, HSD17B2, KASH5, OPCML, SH2D3A, PEX10, TMEM26, RHBDL1, MPI, KCNIP4, TMEM106A

Decreased expression (95):
- SYNPO (synaptopodin)
- PTGR3 (prostaglandin reductase 3)
- SAXO5 (stabilizer of axonemal microtubules 5)
- DOK6 (docking protein 6)
- MAPK11 (mitogen-activated protein kinase 11)
- TPPP (tubulin polymerization promoting protein)
- ZBTB16 (zinc finger and BTB domain containing 16)
- PRR22 (proline rich 22)
- C10orf90 (chromosome 10 open reading frame 90)
- CNTNAP4 (contactin associated protein family member 4)
- PPP1R3C (protein phosphatase 1 regulatory subunit 3C)
- FAM110D (family with sequence similarity 110 member D)
- IL17D (interleukin 17D)
- ZNF396 (zinc finger protein 396)
- UCP3 (uncoupling protein 3)
- NR4A2 (nuclear receptor subfamily 4 group A member 2)
- TLR2 (toll like receptor 2)
- MYL5 (myosin light chain 5)
- SMKR1 (small lysine rich protein 1)
- MEIS2 (Meis homeobox 2)
- EFCAB12 (EF-hand calcium binding domain 12)
- SPACA9 (sperm acrosome associated 9)
- NECTIN4 (nectin cell adhesion molecule 4)
- CD200R1 (CD200 receptor 1)
- ROPN1L (rhophilin associated tail protein 1 like)
- RSPH4A (radial spoke head component 4A)
- TRIM73 (tripartite motif containing 73)
- CACNA2D4 (calcium voltage-gated channel auxiliary subunit alpha2delta 4)
- LTB (lymphotoxin beta)
- MPPED1 (metallophosphoesterase domain containing 1)
- FAM186B (family with sequence similarity 186 member B)
- PDE7B (phosphodiesterase 7B)
- PITPNM3 (PITPNM family member 3)
- APEX2 (apurinic/apyrimidinic endodeoxyribonuclease 2)
- SLC16A3 (solute carrier family 16 member 3)
- PRDM14 (PR/SET domain 14)
- PPP1R37 (protein phosphatase 1 regulatory subunit 37)
- WDR5B (WD repeat domain 5B)
- ALS2CL (ALS2 C-terminal like)
- FRMD1 (FERM domain containing 1)
- IGFBP3 (insulin like growth factor binding protein 3)
- RHBG (Rh family B glycoprotein)
- SETD3 (SET domain containing 3, actin N3(tau)-histidine methyltransferase)
- ZNF587B (zinc finger protein 587B)
- ADORA2B (adenosine A2b receptor)
- IFT56 (intraflagellar transport 56)
- C10orf95 (chromosome 10 open reading frame 95)
- FAM177A1 (family with sequence similarity 177 member A1)
- SCART1 (scavenger receptor family member expressed on T cells 1)
- MYOZ1 (myozenin 1)
- RBP5 (retinol binding protein 5)
- TRIM69 (tripartite motif containing 69)
- SLC45A1 (solute carrier family 45 member 1)
- CCDC81 (coiled-coil domain containing 81)
- FOXH1 (forkhead box H1)
- TLN2 (talin 2)
- CDHR2 (cadherin related family member 2)
- OR6A2 (olfactory receptor family 6 subfamily A member 2)
- CCDC200 (coiled-coil domain containing 200)
- KCTD13 (potassium channel tetramerization domain containing 13)
- DEPDC5 (DEP domain containing 5, GATOR1 subcomplex subunit)
- GLYR1 (glyoxylate reductase 1 homolog)
- SH3GL1 (SH3 domain containing GRB2 like 1, endophilin A2)
- NRARP (NOTCH regulated ankyrin repeat protein)
- ZNF157 (zinc finger protein 157)
- ZNF25 (zinc finger protein 25)
- GZF1 (GDNF inducible zinc finger protein 1)
- CETN3 (centrin 3)
- TCTA (T cell leukemia translocation altered)
- BMP8A (bone morphogenetic protein 8a)
- GPRIN2 (G protein regulated inducer of neurite outgrowth 2)
- MASP2 (MBL associated serine protease 2)
- SERTAD4 (SERTA domain containing 4)
- TP53TG5 (TP53 target 5)
- YEATS2 (YEATS domain containing 2)
- SPTBN5 (spectrin beta, non-erythrocytic 5)
- PCNT (pericentrin)
- CTTNBP2 (cortactin binding protein 2)
- BICD2 (BICD cargo adaptor 2)
- RECQL4 (RecQ like helicase 4)
- CDKL4 (cyclin dependent kinase like 4)
- CCDC18 (coiled-coil domain containing 18)
- NEURL1 (neuralized E3 ubiquitin protein ligase 1)
- MRPS14 (mitochondrial ribosomal protein S14)
- TMEM39B (transmembrane protein 39B)
- ERCC6 (ERCC excision repair 6, chromatin remodeling factor)
- CABYR (calcium binding tyrosine phosphorylation regulated)
- RBM47 (RNA binding motif protein 47)
- PLIN5 (perilipin 5)
- VPS8 (VPS8 subunit of CORVET complex)
- E2F7 (E2F transcription factor 7)
- WNK1 (WNK lysine deficient protein kinase 1)
- MDH1B (malate dehydrogenase 1B)
- CIRSR (corepressor of RBPJ and splicing regulator)
- IGDCC4 (immunoglobulin superfamily DCC subclass member 4)
